Organism: Homo sapiens
Source: Enrichr library LINCS L1000 Chem Pert
Set type: genes differentially expressed after treatment with a drug or compound
Resource: https://clue.io/

Up-regulated or higher (82):
C5, IL6ST, NR2E3, GDI2, CYP51A1, ASRGL1, GABBR2, NAXD, NOTCH1, RFX1, C11orf71, CA12, ITGB5, BTF3P11, UBQLN2, HCFC2, DLGAP4, ADRB2, RPA2, JUN, BCL10, ARHGAP28, NPM1, PKP3, SFN,
FBXO9, TCTA, PRKAG2, GNG5, CDH3, EPOR, ATP2C1, DNAH9, FBN1, ATXN10, MNAT1, DNAJC6, TALDO1, LILRB3, PLXDC1, KCNJ5, ATG12, SRGN, PIK3R3, PLSCR2, ATP1A1, HTR2C, POP5, DMWD, HTR3A,
ASMT, HSD17B11, SLC30A10, PVR, CDC14A, TRIM13, DPT, DNMT3L, ZNRF4, HNRNPA3, PPFIBP1, CLPX, SLC29A1, FAXDC2, DSG2, PTGDR, PLPBP, AP3S2, CNTN1, RGS9, RBM15B, FSCN1, ATP2A3, ZNF821, LSM14A,
TANC2, CCL25, SPEN, UCP3, HEATR1, AKR1C2, MAP2K3

Down-regulated or lower (42):
AASS, ACAD8, AKR7A2, ALDH9A1, ALDOA, AP1M2, ARHGAP25, ATP5MJ, ATP6V0A1, CACNA1I, CCDC33, CCL5, CD4, CHIC2, CLEC1B, CYP1A2, DCAF8, DENND3, DNPH1, EBP, FAM120A, FCER1G, GOLGB1, IL16, LEF1,
LINC01565, MAPK13, MELK, NGRN, NPR2, NR4A2, OXCT1, PCM1, PTK2B, RAB27A, RFX5, STAT5B, TDRD3, TWF2, USP22, VAMP3, ZNF586

Gene list: CPC006 SKMEL28 6H-tyrphostin ag 1478-56.78
